Organism: Homo sapiens
Source: KEA3, L1000FWD kinase drug targets library
Content: genes that change under drugs that target the kinase (L1000)

Genes (439):
ABCA8 ABCB6 ABCC3 ABCG2 ACLY ADA2 ADD3 ADSL AFF1 AGA AGO3 AGR2 AGTR1 AHSA1 AKAP7 AKAP8 AKAP8L AKR7A2 ALDH1A3 ALDH2 AMD1 AMIGO2 ANKRD12 ANXA1 APOC1
ARHGDIB ARL4C ARL6IP5 ARPP19 ASAH1 ASL ASXL1 ATF3 AUTS2 AZU1 BAD BAG2 BAG3 BASP1 BBX BCAT1 BCL11A BPIFA1 BRCA1 BRD4 C1S C2CD5 C3 CAB39 CADM1
CASP2 CAV1 CCN2 CD164 CD24 CD55 CD9 CD99 CDC42 CDH1 CDH11 CDKN1A CDKN1B CEACAM6 CENPU CFD CFH CGRRF1 CHD1 CHERP CHI3L2 CHMP4A CHN2 CHORDC1 CHRDL1
CHST2 CHST7 CIRBP CKS2 CLGN COL11A1 COL18A1 COTL1 CP CPM CRIP2 CRISPLD2 CRTC3 CSGALNACT1 CSK CSRP1 CTNNA1 CTNNA2 CTSG CXADR CXCL12 CXCL14 CXCL5 CYB5R1 CYP1A1
CYP1B1 DAD1 DCLK1 DCN DCT DDIT4 DDX3Y DES DIRAS3 DLG5 DNAJA1 DNAJB1 DNAJB9 DNAJC12 DPM3 DPYSL2 DTL DUOX2 ECI1 EEF1D EGR3 EIF1AY EIF2S3 EIF4B ELANE
ELF3 ELOVL6 EML3 EMP1 EPS8 EREG ERLIN2 ETS2 FABP5 FABP6 FADS1 FAM117A FAR2 FASTKD5 FBXO34 FBXW11 FCGBP FDFT1 FGFR1 FGFR3 FIS1 FMO2 FOXJ3 FOXN3 FTO
FXYD6 GABRP GALC GALNT12 GBP2 GDF15 GGT1 GGTLC1 GHR GLRX GLS GNAL GPM6B GPRC5B GPX2 GRB2 GREM1 GRIA2 GSN GSTA1 GUSB H1-2 H2BC12 H2BC12L H2BC5
H2BC8 HDHD5 HES1 HEXIM1 HGD HLF HLTF HMGB3 HNRNPL HOMER2 HOXA5 HOXC10 HOXC6 HPGD HSD11B1 HSPA6 HSPA8 HSPD1 HSPH1 ID1 ID2 IFI27 IFIT1 IGF1 IGF1R
IGF2BP3 IGFBP1 IGFBP2 IGFBP3 IGFBP6 IGHD IGKC IL1R1 INSIG1 INTS6 ITGB2 ITGB5 ITM2A ITPKB JADE2 JMJD6 KDM2A KDM5A KDM6A KIF20A KLF4 KLF9 KLK2 KLK3 KRT1
KRT10 KRT15 KRT17 KRT19 KRT2 KRT8 KYNU L1TD1 LDHB LGMN LGR5 LIN28A LMO4 LORICRIN LOXL2 LTB LTBP2 LYST MAGEA4 MAN1C1 MAOA MARCKSL1 MATN2 MAX MCM4
MCM5 MED17 MET MFAP2 MFHAS1 MGLL MICB MPO MRPL15 MRPL57 MS4A3 MSH2 MSX1 MUC1 MXI1 MYH10 MYH11 N4BP2L2 NALF1 NANOG NBN NCF2 NCOA6 NDUFA1 NECTIN3
NET1 NFAT5 NFE2L3 NKTR NLGN4X NLRP2 NMI NMU NPC2 NPTXR NRCAM NSG1 NT5E NUP88 OBSL1 OLFM4 PALLD PBX3 PCCB PCGF1 PCNA PCSK1 PDE9A PDLIM5 PDP1
PER3 PFDN5 PGAM1 PHLDA1 PHLDA2 PI3 PKN2 PKP1 PLAT PLAU PLBD1 PLCB1 PLCB3 PLOD2 PMEL PNP PODXL POLD2 POLE2 PPIE PRDM2 PRDX4 PRG2 PRIM1 PRKCB
PRKCZ PSIP1 PSMG1 PTGER2 PTN QSOX1 RAB8A RAD21 RARRES1 RBM22 RBM39 RBM6 RDH11 RGS10 RGS4 RNASET2 RNF139 RNMT RPL31 RPL37A S100A8 S100P SACS SAR1A SCARB1
SCN3A SDC2 SEC24B SEMA3C SERPINA3 SERPINB9 SERPINE2 SERTAD2 SESN1 SF3B1 SFTPA2 SFTPB SHC1 SKIC8 SLC11A2 SLC39A4 SLC39A8 SLC43A1 SLC52A2 SLCO1B3 SMAD5 SMARCC1 SMPDL3A SMURF2 SOCS5
SOX4 SOX9 SPEN SRD5A1 SREBF1 SRRM2 STC1 STK17B STS SULT1C2 SYNM SYT17 TAX1BP3 TCEAL9 TCTA THBD THOC7 TIMM9 TIMP3 TLCD3A TLE1 TLK2 TM4SF1 TM4SF4 TMEM100
TMEM158 TMSB15A TNFAIP8 TNPO1 TNS1 TPM1 TPM4 TRIM16 TRIM29 TRIM9 TRIT1 TRMT112 TRPM4 TSPAN4 TSPAN8 TSPYL4 TUBA1A UBE2C UBE3C UCP2 VDAC1 WASL WIPF2 WNT5A XIST
XK YES1 YKT6 YTHDC1 YY1 ZBTB38 ZC3H11A ZFP64 ZNF24 ZNF264 ZNF331 ZNF394 ZNF652 ZNF91

Set: CDK6 CPC014 VCAP 24H:BRD-K01493881-001-20-3:10
